Organism: Homo sapiens
Source: Harmonizome dataset Carcinogenome Chemical Perturbation Carcinogenicity Signatures
Set type: small molecule perturbation
Association: gene-small molecule perturbation associations by differential expression of gene following small molecule perturbation
Measurement: gene expression by L1000 assay

Increased expression (193):
CDPF1, CNPY3, FOS, HSPA1A, H2BC12, TUBB6, EGR1, SMIM40, FOSL1, PLP2, INPP1, ALAS1, DFFA, UBQLN2, ABHD4, GADD45B, KIFBP, GPATCH8, TESK1, FOXO3, NOTCH1, GADD45A, IER3, HSPA1B, HMOX1,
PTK2, TBPL1, CYCS, STIMATE, PLA2G4A, TMEM109, CDK7, ZFP36, STK10, ATP11B, IKZF1, HSPB1, TXNRD1, MVP, BIRC2, MAPKAPK5, TOMM34, PIK3CA, STX4, PPP1R13B, KIFAP3, TERF2IP, RNMT, NIT1, EVL,
MAPKAPK2, NUDT9, NUP58, SLC27A3, TRIM13, PSMD2, LCN2, CCNA1, FUT1, SLC4A1AP, NVL, UBE2L6, TXNL4B, FRS2, SQOR, TAGLN2, GRB7, RGS16, PIGB, ABCC5, KLHL21, BCAS2, TIPARP, PTPRF, CA4,
OXR1, DIPK1A, CTSL, RAB21, CAMSAP2, EED, IFNAR1, LYN, GUK1, GPR15, PPP2R5E, RFNG, CTNNAL1, CCP110, IER2, KLF11, RPP38, MYH9, ATP6V1D, SH3BP5, JUN, ZNF362, TP53BP2, ATF3, H2BC21,
DNAJB2, USP7, CIAO3, RNASE7, CNIH4, PRKCQ, POLD4, PPY, BEST2, BARX1, CPM, TRIB1, MAD2L1BP, IPO13, TMEM204, MTCH1, JMJD6, RGS5, TBC1D15, TDP2, MS4A12, ARNT2, CRABP2, CCND3, MCOLN1,
CLIC5, YPEL5, WNT5B, WDR7, MLF2, HSD11B2, UBE2V1, PCDH17, PMAIP1, IL18RAP, KLRB1, TES, TRIP4, TTC1, MAP7D1, CHP2, BAG3, TICAM1, MOSPD1, PIK3CG, PRKAG2, RGCC, VPS28, FKBP4, FOSB,
LIMA1, TRAPPC6A, RTN4, EXO5, ADGRE5, CCDC121, SOCS2, PRR15L, ZNG1A, ZIC1, ITGB7, OSER1, CLCA4, PSMD9, STMN2, ELF4, YIPF3, MOCS1, NPTX2, INAVA, THBD, ZNF395, IL1B, IL5, PLCE1,
DENND1B, TENT4A, GCG, ATP6V1H, HSD3B2, NDUFA9, ARHGEF2, MMRN2, SHOX2, GLO1, THSD4, SP140, CNPY4, SNAI2, ZG16, ARL4C, BDKRB1, ARMCX5-GPRASP2

Decreased expression (178):
PCCB, ETFB, B4GAT1, PCNA, PYCR1, SLC2A6, TCTN1, PLEKHJ1, NNT, SLC5A6, HEATR1, THAP11, TIMM9, SUV39H1, LBR, ABCB6, G3BP1, CEBPA, CCNB1, TLR4, LOC124907782, CCNA2, ACAA1, CHMP4B, IDH1,
SOAT2, SKIC2, C2CD5, ARFIP2, NISCH, C5, GLOD4, PECR, NRIP1, TOP2A, PSMG1, COG2, POLE2, CDK1, INTS3, PROS1, NCK1, EIF4EBP1, STAP2, GCAT, GAA, PAFAH1B3, PIK3R4, PLS1, UBE3C,
ENOPH1, PSME1, CDC20, CRELD2, TLCD3A, PGM1, GMDS, ABCD3, STUB1, TMED10, MRPL12, TBC1D10C, DHRS1, NIPSNAP1, FDFT1, HYOU1, TESC, PLCB3, STK25, CD320, USP6NL, PLK1, ERBB2, PXMP2, ASAH1,
RPIA, ABCF3, MNAT1, AKR7A2, TATDN2, MYC, RBBP4, AP1AR, MTHFD1, RPS4Y1, MYLK, ERBB3, GK, RYK, AGL, DCXR, CRLF1, PLOD3, TTC38, CLIC4, PCK2, DLGAP5, SLC27A5, TRAP1, CHMP6,
MTERF3, CA5A, CDK4, ASGR1, ADAM10, MAP3K4, POLR2I, HMGA2, LSM7, MLEC, CNDP2, DHRS4, ADO, SLC37A4, HDAC2, PM20D1, APOH, SLC22A3, SLC43A1, AHSG, ATAD3A, URB2, SERPINC1, FGFR4, GCDH,
R3HDM2, ITIH2, LRIG1, GALK1, DDX3Y, SRSF9, SPDEF, PALB2, SLC11A2, MRPS16, FGL1, PDF, MYO5C, SCAND1, PIP4K2B, RAB4A, PCBD1, ALDH1A1, CCDC86, CHIC2, COBL, VRK2, GNAZ, PEPD, ATP6V0B,
TBC1D16, TSPAN4, MB, SEC23A, RBFA, AMBP, RRS1, PSRC1, PSME2, PARP1, KLK12, ELAVL1, EMC6, HSD17B11, CRTAP, TRIP13, SNF8, NUDCD3, ICAM3, MBL2, RECQL4, SAA4, MARCKSL1, DSG2, NUP85,
SORL1, MYO10, AGPAT5

Gene set: CRCGN014_HEPG2_24H:B12
p-nitrosodiphenylamine 40.2 um perturbation at 24 h in HEPG2 (Carcinogenome)
